Silenced gene: TGOLN2
Species: Homo sapiens
Database: CM4AI KOLF21J CRISPRi Gene Perturbation Atlas, Harmonizome

Up-regulated genes (216):
CASP4, KCNA5, ODF1, SSX3, C13orf46, APOB, LMAN1L, LILRB5, SEPTIN12, COPZ2, KATNBL1, ATP2B3, SP140, SMPD3, POU3F2, ZNF365, MILR1, RFC1, APOL3, UCN, IRF5, SPAG17, TOP6BL, GLRA3, DUSP18,
PIWIL1, RPEL1, ZC3H4, SLC10A6, HP, DHTKD1, NKX3-2, CTSD, FAM199X, ADTRP, SENP7, MUC6, WDR86, FABP9, IKZF3, KCNE1, P2RY4, UBE2J1, ZRANB1, C1QTNF8, H2BC4, FOXD1, SNRPC, MROH6, ANKRD46,
IL1R2, EGR2, LOC124900192, PRSS21, VIT, SEL1L3, ZNF418, CABP5, SIGLEC5, ADAM20, HBG1, B3GNT3, KAT6B, ECD, PF4V1, TUBA3E, HIC1, CHRNB3, SPATA25, ZNF518B, ROGDI, HCRT, SCN2B, ERVW-1, COL2A1,
SEC14L6, INSL4, ABCB1, DHRS9, LRRC15, ECE2, ATXN7L3B, SCEL, SLTM, NKX2-6, BACH2, EYA3, QNG1, ADAMTS6, CLDN2, DGKZ, HNF4A, FCHO1, POU2AF1, CHRNG, ZC3H7B, APOC2, POSTN, CELA3A, CROCC2,
PTCH2, HDAC3, ADGRG6, NWD1, DUOX2, MYF6, NAA11, SCARA3, LRRN4CL, TWIST1, THEM5, UBQLNL, MEDAG, NRIP1, KCNE2, ALDH3B2, DDTL, KLK3, LAMB3, FAR2, GPR26, PRSS38, ENTHD1, PLN, KISS1,
SDR16C5, BEST2, APOL4, IL26, CAPN11, HRC, IL17A, FBXO7, CD74, CEBPE, GPR179, EOMES, CCDC87, SPINT3, FOXJ2, KCNT1, CHRNA2, ADH1B, PDE6C, CES4A, SLC36A3, CARD16, CTDNEP1, ZBTB46, RASSF4,
NIPAL4, GOLGA7B, DMRTB1, PCDHB11, BPIFB2, TMEM45B, MEIOSIN, PCDH8, SLC28A1, TMEM235, CPTP, HDAC9, GSTM5, LANCL3, CBLN3, NEURL2, JSRP1, RNF135, CATSPER3, CLEC7A, S100Z, PDC, H6PD, F2, CDSN,
SLC22A7, OLIG2, CYP2W1, RCBTB2, BCL2A1, MNX1, RNF222, SLC49A3, NDUFS2, KCNK9, FLI1, CLDN19, GFAP, MOG, PTPN22, ZHX1, NANOS3, GATA2, EPCIP, EVPL, VEZF1, ZNF580, ISOC1, ART1, UTS2R,
S100A14, LOC107986837, NYNRIN, APLP1, LDHD, GUCY1A1, MAP3K7CL, PARL, DUXB, MUC19, FZD1, MS4A6A, FNDC1, PTDSS1, CIMIP4, DYNLRB2
